A549 RESVERATROL 100NM 72H
Homo sapiens, Enrichr library Sciplex Drug Perturbation Signatures 2025

Set type: genes differentially expressed after treatment with a drug or compound
Resource: https://jaspar.elixir.no/

Up-regulated or higher (499):
AADAC, ABCC3, ABCC4, ABLIM1, ACAD10, ACOD1, ACYP2, ADAM17, ADGRV1, ADH5, ADIPOR2, AFAP1, AGR2, AHI1, AKAP10, AKAP12, AKAP9, AKT3, ALCAM, ALDH3A2, ALG13, ANK3, ANKIB1, ANKRD27, ANXA13,
ANXA4, APOO, AQR, ARF4, ARFGAP3, ARHGAP22, ARHGAP24, ARHGAP26, ARHGEF28, ARHGEF3, ARID1B, ARIH1, ARL5B, ARRB1, ASCC3, ATP9A, ATP9B, ATXN3, AVEN, AVPI1, AXL, BABAM2, BAG1, BCAR3, BCAS3,
BCL2L1, BICC1, BMERB1, BMPR1B, BRAF, BTG1, C1D, CA12, CACNA1D, CADM2, CAMK2D, CATSPERB, CCDC112, CCDC57, CCDC92, CCN2, CD55, CD59, CDR2L, CEMIP, CEMIP2, CEP83, CEP95, CFAP44, CHD9,
CHGB, CHORDC1, CLASP1, CLIC4, CLYBL, CMPK1, CNOT1, CNOT10, CNTN1, CNTNAP3, CNTNAP3B, COPG1, COQ8B, CPEB4, CPM, CPPED1, CSNK2A2, CSTPP1, CUL4A, CYB5B, CYB5D2, CYP20A1, CYP24A1, CYTH3, DAPK1,
DDX60L, DEAF1, DENND4C, DENND5B, DERA, DGLUCY, DLG1, DNAJC22, DNAJC7, DNM1L, DOCK11, DOCK5, DSCAML1, DSTN, DUSP4, DYM, DYNC2H1, EHBP1, EIF2B3, EIF3A, ELL2, ELMO1, EMC3, EML4, ENOSF1,
EPAS1, EPHX1, EPN2, EPS15, ERC2, ERRFI1, ESYT2, ETFA, EVA1C, EYA4, EZR, FAF2, FAM107B, FAM120B, FAM135A, FAM168B, FAM177A1, FANCL, FARP2, FBXL17, FBXL20, FBXL4, FBXW8, FEZ2, FGA,
FGB, FGFR1, FILIP1, FMO5, FN1, FNBP4, FOCAD, FOSL1, FOSL2, FOXN3, FOXP1, FUT8, GAB2, GALK2, GARNL3, GCLC, GCN1, GCNT2, GFPT1, GK5, GLIS3, GMCL1, GNB5, GOLGB1, GOLM2,
GPCPD1, GPRC5A, HADHB, HDAC8, HDHD3, HIP1, HIPK2, HM13, HMGCS1, HNRNPA2B1, HNRNPUL1, HOOK3, HSD17B11, HSPA9, IBTK, IER3, IGF2BP2, IGFBP3, IGSF1, INPP4B, INSR, IRS2, ITCH, ITGAV, ITGB1,
IVD, JAK1, KANSL3, KAT6A, KDM2A, KDM5C, KHDRBS1, KIFC3, KLF5, KLF6, KLHL5, KMT5B, KYNU, L2HGDH, LDAH, LDLR, LGR4, LGSN, LIMCH1, LIMS1, LOC102724023, LONP1, LRMDA, LTBP1, MACO1,
MAGT1, MAML3, MAP4K5, MAPK6, MAPK8, MBD5, MBTD1, MCEE, MDM2, MEAK7, MED13, MED27, MEF2A, MEF2D, MEGF8, MLH3, MORF4L1, MORF4L2, MPRIP, MTHFD1L, MTMR3, MTUS1, MUC5AC, MUC5B, MYH9,
MYO1D, MYO6, MYO9A, MYSM1, NBEA, NBR1, NCOA3, NDEL1, NDFIP1, NEB, NECTIN2, NEDD4, NEDD9, NFAT5, NINL, NLK, NME7, NOSTRIN, NOVA1, NPAS2, NR1D2, NR4A1, NR4A2, NR4A3, NR6A1,
NRG1, NRP1, NSD3, NSMCE4A, NSRP1, NT5C2, OPHN1, PABPC1, PACS1, PALLD, PAPPA, PAPSS2, PAQR5, PCBD2, PCDH9, PCED1B, PCM1, PCSK5, PDE10A, PDE1C, PDE4B, PDE7B, PDE8A, PDIA3, PDLIM5,
PDXDC1, PECR, PGK1, PHF21A, PHLPP1, PIBF1, PICALM, PIGL, PIKFYVE, PITPNM2, PLA2R1, PLAUR, PLCB1, PLCB4, PLEKHA5, PLPP3, PLS1, POFUT4, POGZ, POLR2A, PON2, PPM1B, PPM1D, PPP2R1A, PPP3CA,
PPTC7, PRKCA, PRKCE, PRKN, PRKRIP1, PRPF40B, PRTG, PSMB3, PTBP3, PTGR1, PTGS2, PTP4A2, PTPN12, PTPRM, PTRH2, RAB1A, RAB3GAP1, RAI14, RALGAPA2, RAP1B, RAP1GAP2, RARS1, RBM39, RBMS2, RERE,
REV3L, RHEB, RHPN2, RICTOR, RIMKLB, RIN2, RIOK3, RIPK1, RIPK2, RNF10, RNF115, RNF19A, RNF24, ROBO1, RPL13A, RPL18A, RPL30, RPLP0, RPLP2, RPS17, RPS18, RPS19, RPS3, RPS8, RPS9,
RRBP1, SBF2, SDCCAG8, SEC23A, SEC31A, SFXN1, SHANK2, SIK3, SIPA1L3, SIRT2, SKIL, SLC16A3, SLC22A23, SLC23A1, SLC35F3, SLC38A9, SLC49A4, SLC6A4, SLC7A11, SLMAP, SMAD2, SMARCA1, SMOX, SNAP25, SND1,
SNRPD2, SNX29, SNX4, SNX6, SPATS2, SPG11, SPOP, SPPL3, SPRED2, SRFBP1, SRGAP1, SS18L1, ST6GAL2, ST8SIA4, STAM2, STIM2, STK39, STT3A, SUPT6H, SVEP1, SVIL, SYAP1, SYT17, SZRD1, TANC2,
TANGO6, TARBP1, TBC1D22A, TCAIM, TENM3, TERF2, TESC, TEX9, TFPI, TGFB2, TGM2, THADA, THSD4, TIPARP, TLE1, TM4SF1, TM4SF4, TMC5, TMCC1, TMED9, TMEM41B, TMOD3, TMSB10, TMTC2, TNFRSF10B,
TNFRSF1A, TNS3, TOMM20, TP53BP1, TPM1, TPM4, TRA2A, TRAF3, TRAPPC12, TRIM33, TRIP4, TSG101, TSKU, TTC17, TTC28, TTC39C, TTC7A, TTLL10, TUG1, UBR5, UGGT2, UQCRC2, URB1, USP3, USP53,
USP54, USP8, UTRN, VAPA, VPS13B, VPS13D, VPS35, VRK2, VTI1A, WDR27, WDR45B, WSB1, XPR1, YWHAE, ZBTB20, ZFAND6, ZNF337, ZNF33B, ZNF573, ZNF609, ZNF638, ZNF652, ZRANB1, ZSWIM6

Down-regulated or lower (500):
CD63, FTH1, MAGI3, UBC, NFIA, ERC1, NRBP1, PPM1G, ATP8B1, ERP29, BRCA1, BRI3BP, NRCAM, NUP205, FBL, FAF1, ARHGAP11B, PNISR, DCBLD2, NQO1, ANO6, LPGAT1, ZFR, SNX13, COBLL1,
PLEKHA6, GPHN, ARL15, PRMT3, CTBP2, GOLGA4, RPL8, CERS6, RNF213, PEAK1, CENPK, EEA1, CNNM2, FAT1, CHFR, KIF21A, NUP160, RPL37A, MDN1, TKT, ATN1, CCT7, SLC4A2, GPR39, SNRPB,
ANKLE2, TXNRD1, NRIP1, BAZ1B, TBCA, PAPOLA, VIM, DDX46, AKR1B1, SLTM, GRAMD1B, WDR12, IGF1R, RPTOR, FOXK2, CLTC, SLC1A5, SF3B1, CDHR3, ECT2, CLSPN, TMEM131, STIM1, NCOR2, IFT52,
MUSK, KRT7, MYO19, RSPO3, CENPP, JPT1, RAD51B, SYNCRIP, SYMPK, ATRX, CCDC88A, CRK, CTCF, BRCA2, ZMYND8, MGST1, ARHGAP5, PRR11, TENT4A, FAM222B, PDIA6, HSP90B1, HIF1A, ZC3H7B, ABCC2,
SPAG1, PHF14, CD99L2, CPNE8, RREB1, EIF5AL1, ITGB5, CAB39, GTF3C4, TRIM28, VPS53, SMC6, FKBP5, PAFAH1B1, GCFC2, DIP2B, CKAP5, IQGAP1, LHFPL2, FLNB, NUCKS1, GPATCH2L, RBBP4, IARS1, PPP1R12A,
KTN1, MAP3K3, UIMC1, PPP1R9A, COX5A, ZKSCAN1, PARPBP, EIF3B, PLPP1, MCM8, RPL19, SETD5, SLC12A2, ALDH1A1, TMED10, ANXA1, KRT8, FMN1, H4C3, LARP1, NPTN, AARS1, CEP192, HSPA4, EHMT1,
DHCR7, THSD7A, PRC1, GCLM, KCNH8, PMEPA1, USP15, CARMIL1, DST, KIDINS220, ACTR3, PCDHB16, ARHGAP10, TUBB, SYNE2, MAD1L1, ASPH, TRRAP, CAVIN1, DHRS3, FLNA, ATXN2, LSM14A, ZNF146, SOCS6,
SLC7A5, ERGIC3, RPS11, COP1, PTPRJ, SIN3A, DOCK10, EPHA6, NDUFS1, POM121C, FDFT1, USP32, HLTF, AKR1C3, TMBIM6, CDKL5, EEIG1, ZMAT4, CYFIP1, POFUT3, MCM10, ELOVL6, R3HDM1, MACF1, PXMP2,
CELF1, ANP32B, NRF1, ASPHD1, ENO1, CSE1L, KRT81, SERPINE1, SAE1, RTN4, CEP350, RUVBL2, MPZL1, MAP4K3, PTMS, ACTN1, SETX, LRIF1, LRPPRC, GPX2, UBE4A, TACC2, CHPT1, TUBB4B, TTL,
LRP8, PTMA, KRT19, CEP128, N4BP2L2, SMYD3, ACTN4, MLPH, PSMD8, LDHA, ZFX, TFAP2A, MKLN1, TUBA1B, TBC1D5, IGFBP6, LIN9, PARG, GLO1, UBL4A, ANXA2, FBXL5, IFT56, GPC6, KIF20B,
ABCC1, LAMC1, SNRNP70, EIF5, SAP130, AP2A2, LGALS12, PPP2CB, WDHD1, KIF18B, CD151, TOP2A, EIF3I, ROCK2, RNF216, HSPD1, YWHAB, BLVRB, CDC16, FTL, MARK2, EXOC4, GPC1, PREPL, PPP6R3,
ATP1B3, MYO10, ACACA, EMC10, ATP2B1, MRTFA, TMPO, DIAPH3, STAT5B, BICD1, ANKRD11, CS, LARP4, PLEC, EREG, LRIG1, LITAF, ZRANB3, RIC8B, ALDH3A1, NAPEPLD, ARID2, SMC4, PRRC2B, CSPP1,
GSE1, DNAJC5, NEO1, RPL39, CEACAM6, EIF2AK2, WWOX, CCNI, SMIM44, TXN2, KPNB1, SCD, METAP2, NSD2, HERC4, TPX2, AHNAK2, POLE, PSD3, GAPDH, TRAPPC9, PDE4D, TBC1D14, ABTB2, TJP1,
SLC6A6, JADE1, HADHA, KANSL1, PHGDH, PROSER3, KATNBL1, SSH2, SON, CLTA, PLCH1, AKAP13, RBL1, ANKRD28, NFIB, CERT1, NBAS, RPL27A, PA2G4, SFTPA2, SEPTIN9, CDKAL1, TLN1, XIAP, FAM120A,
IPO9, CLASP2, VPS72, SLC31A1, UBQLN1, SHMT1, RPN2, AKR1C1, TAOK1, CAMSAP2, DNAJC10, SFXN5, MKI67, LYN, PARK7, TEX2, ENAH, ASPM, SUZ12, IL13RA1, UBB, ADAM10, ADAR, RRM2, ARTN,
NDUFS6, KIF5B, ZFAND5, PSMB7, MELK, WDR62, MAML2, PHACTR2, ASH1L, CENPE, GNAQ, KDELR1, SUCLG2, SLC39A6, FADS2, HSP90AA1, IMMP2L, NACC2, ZEB1, RBM12B, PDS5A, SSR3, ALG8, AP3B1, KRT18,
SNX14, VMP1, SPNS1, MORC4, AKR1B10, TP63, PSIP1, ERP44, OSGIN2, ARHGAP35, ARHGDIA, BSG, IGF2R, NFATC2IP, UBE2D2, ZFAND3, CMTM4, LCLAT1, RBL2, RSF1, ABHD2, TAMM41, NHS, PTOV1, MTDH,
ANKRD40, PIGU, CAPZB, PHC3, UBE2H, CENPF, PFN1, UBA2, PUS7, PSMD4, PRKDC, KANK1, WNK1, TBC1D8, USP47, CKAP4, BRIP1, NUP107, SPG7, PKM, RBM47, ATRN, AFTPH, GPS2, CLPTM1,
WAC, ASCC1, CLIP1, STAT6, XPO1, IMMT, RAB10, MAP3K20, KIF14, PSMA1, SPTBN1, POTEF, RAPGEF1, ATXN1, CBX3, RAD18, RTN3, SLC3A2, PPM1H, LDHB, LRP11, AURKB, BPTF, BIRC6, TOB1,
TGIF1, ARFGEF2, S100A4, RBMX, ATRAID, PPHLN1, SCAF11, CXXC1, EXOC6B, NRDC, COMMD10, CAPNS1, ITGB3BP, MAP3K13, HACD3, KIF2A, PLXND1, GSTCD, TM9SF3, ABL1, TOPBP1, AKR1C2, XRCC2, GNPDA1, SPICE1
